Organism: Homo sapiens
Source: Harmonizome dataset LINCS L1000 CMAP CRISPR Knockout Consensus Signatures
Set type: gene perturbation
Association: gene-gene associations by differential expression of gene A following perturbation of gene B
Measurement: gene expression by L1000 assay

Increased expression (249):
KRT14, LTF, S100A8, S100A9, CYP1B1, GABRP, KRT17, PDZK1IP1, CRISP3, KRT15, GADD45A, SERPINB2, KRT16, TCN1, SOX9, CSTA, SERPINE2, KRT5, TPSAB1, KRT19, CARMIL1, H2AC6, GALNT1, GALC, GALNT3,
TRIM29, CCL5, BASP1, VEGFA, TACSTD2, TIMM22, STC2, H2BC5, MGAM, HTRA1, BAMBI, RRAGD, FTH1, PERP, DSP, TSPO, STK26, KYNU, KRT6A, GZMA, MMP7, TRIB2, G0S2, AQP3, STXBP2,
TGFA, H2BC12, IL1RN, SFN, NKG7, S100A12, XCL1, FXYD3, PLIN2, BIK, LGALS1, TUBA4A, PPM1H, PI3, H1-2, ITGAM, NDRG1, FKBP11, BPGM, LGALS3, RUNX3, RND3, PTK2B, SUPV3L1, PLBD1,
SIX2, MAF, PIK3CA, TUBB2A, SERPINB5, CST7, CRYAB, HSPA1A, ELF5, PLK2, TM4SF1, CA12, DAB2, SIK1, CRYBG1, ALOX5, NCF1C, DGKZ, JMJD6, MINK1, PPP1R3C, KLRK1, TARP, LCN2, CRISPLD2,
TMEM158, COCH, EMP3, IL1B, LAMC2, BTG1, SAT1, RNF167, GLS, KRT6B, SMAD7, WBP2, FSCN1, CCL4, SYNE1, PXDC1, GPNMB, AOC1, S100A2, GSDME, CLIC3, MCTP1, NCF2, ANXA1, C5AR1,
SERPINI1, PAPSS1, STAT4, AZU1, ZNF395, MARCHF8, ALOX5AP, RNF19B, TAX1BP3, IPO13, S100A6, PKP1, SIRPA, SMG7, FCN1, BBOX1, SLC2A1, VTCN1, GZMH, ASXL2, XYLT1, CXCL5, SLC7A7, ADO, SNCA,
FXYD2, SMURF2, COBL, JCHAIN, GZMK, QDPR, LYN, TUFT1, KRT23, CREB3L2, UPP1, PFKM, PCOLCE2, SLC2A3, BPI, SCPEP1, RBM47, TBC1D31, DRC9, CEACAM8, COTL1, GARS1, ADM, PDLIM4, DPEP1,
FNDC3B, SERPINB1, INHBA, ARL4C, SLC3A1, TIPARP, SNAI2, RNPS1, GRN, PIK3CB, INPP4B, LGALS2, C1orf115, P3H2, OGFRL1, BICC1, NPAS2, HSPA2, MED22, SIRT7, PHF1, ENC1, CAPG, PIEZO1, RGS2,
BCL2A1, STK38, PIP4K2A, MAD1L1, UAP1, PXN, TRIP6, OAT, GNA11, YTHDF1, ARHGEF2, RCAN1, CTSD, XPNPEP1, BLVRB, C1GALT1, S100P, DNAJB2, IL32, AKR1B1, HBD, IDO1, PRKCI, GSTA1, MICAL2,
ALAS2, RALA, VGLL4, AZGP1, SH3YL1, TPD52L2, SLC7A1, EREG, PLXNB2, TLK2, AHSP, NCF4, SULT1C2, CAMTA2, AKAP9, KMO, TAGLN, GPRC5A, ANK2, CSF2RB, TTC38, P4HA1, VAMP2, VAV3

Decreased expression (250):
IFIT1, ISG15, MX1, IFI44L, IFI6, BMP4, OAS3, IFI27, PCP4, SCNN1A, IFI44, FGFR1, MTUS1, BST2, TMSB15A, GNAS, CD200, MX2, OAS2, OAS1, LMO3, ESR1, EIF5A, TRIM22, SFTPB,
RGS5, SRSF1, IFITM1, LGALS3BP, FHL1, SELENOP, SFTPA2, PLA2G2A, SPARC, DHFR, XAF1, HOXB6, HBB, IGFBP2, RSAD2, SPON1, HERC6, LY6E, SFTPC, MAB21L2, SSBP2, HOXB2, TYRP1, ASCL1, MGP,
STMN2, RBBP4, CD99, HHEX, PSMA3, RAD23B, KLF6, EDN3, MSX1, FOXF1, MECOM, TMEM230, PCLAF, TACC1, A2M, OLFM1, GTF2H2B, STAT1, RHOA, CYP2B6, GUSBP3, DDX60, SPARCL1, LAMP3, RETREG1,
LMNB1, PTGIS, MRPS28, TRAM1, IL13RA2, SCD5, KLHL23, SLIT2, NRN1, DMAC2L, CASP2, MYH10, RIGI, DDR2, STAT3, CLU, TAF9B, CDCA3, HACD3, NCAPD2, CPE, CXCR4, MATN2, HYOU1, CEACAM5,
RPS4Y1, MEN1, SP110, CCNG1, PCSK1, DSTN, SOX17, ARID4A, ANKS1B, RGCC, ALDH1A2, IGFBP5, CFH, ACKR3, SYBU, MYO5C, MOXD1, MRPL19, SCG5, VPS72, NKX2-1, FZD6, DPYSL3, FBXO5, CD93,
ACOX2, ENPP2, PLSCR1, DLST, JPT2, HELLS, FKBP5, RBM3, ETS1, LAMA4, AQP1, ADGRF5, C4BPA, TSHR, MCL1, CES1, GRHPR, CAVIN2, BCHE, GINS1, SDC2, BCAT1, RNF130, FILIP1L, IFIT3,
HOXB5, HEBP2, AURKB, CXADR, SFTPD, B3GNT1, MEOX2, PLN, IFIT5, CEMIP, IFT57, F2R, ASF1B, EIF4G1, ATP10B, F2RL1, ELAVL1, HNRNPA3, ATP1A2, POLR3K, SRSF10, NPTX2, CD164, SPRY1, TMEM50B,
DNTT, SALL2, CANX, JAM3, ASH2L, CHEK1, DTX4, RAD51AP1, TMEFF1, CPVL, MAOA, ITIH5, PRPH, CNPY3, SRP9, IRF7, COX7B, SCAMP1, SLC35A5, MAP2K6, TIMM8B, UBE2L6, RET, C7, ADAMTSL3,
PGC, L1CAM, USP18, DDHD2, HOXD1, MAGT1, TRIM14, DCTN4, HIP1, PSMC3, LAMP5, NSG1, PLP1, CARHSP1, SST, STON1, CDC42, RCN2, HERC5, SERPING1, PBK, SNX5, HMGB3, PAFAH1B1, UCHL1,
AK2, NREP, MYBL2, CCNA2, CAMTA1, GGH, MANF, IFI16, FXYD6, CARTPT, MSLN, CFI, LAPTM5, TMEM204, BPIFA1, RNASEH2A, SPC25, HERPUD1, ZNF207, ERAP2, UGT2B15, ISL1, PDHB, ID2, MPZL2

Gene list: CLEC4C
C-type lectin domain family 4, member C. This gene encodes a member of the C-type lectin/C-type lectin-like domain (CTL/CTLD) superfamily. Members of this family share a common protein fold and have diverse functions, such as cell adhesion, cell-cell signalling, glycoprotein turnover, and roles in inflammation and immune response. The encoded type 2 transmembrane protein may play a role in dendritic cell function. Two transcript variants encoding distinct isoforms have been identified for this gene. [provided by RefSeq, Jul 2008] (NCBI Entrez Gene Database, 170482)
Link: https://ncbi.nlm.nih.gov/gene/170482
